AZD7762
Homo sapiens, Harmonizome dataset DeepCoverMOA Drug Mechanisms of Action

Link: https://pubchem.ncbi.nlm.nih.gov/compound/11152667
Set type: drug perturbation
Association: gene-small molecule associations by differential expression of gene following small molecule perturbation
Measurement: protein expression by mass spectrometry

High expression (99):
- TP53 (tumor protein p53)
- CDKN1A (cyclin dependent kinase inhibitor 1A)
- DEPTOR (DEP domain containing MTOR interacting protein)
- MDM2 (MDM2 proto-oncogene)
- PER2 (period circadian regulator 2)
- TP53I3 (tumor protein p53 inducible protein 3)
- PDCD4 (programmed cell death 4)
- RTRAF (RNA transcription, translation and transport factor)
- NR4A2 (nuclear receptor subfamily 4 group A member 2)
- LGALS3 (galectin 3)
- YAP1 (Yes1 associated transcriptional regulator)
- FN1 (fibronectin 1)
- ADAMTS7 (ADAM metallopeptidase with thrombospondin type 1 motif 7)
- PFDN6 (prefoldin subunit 6)
- MKNK2 (MAPK interacting serine/threonine kinase 2)
- FGFBP1 (fibroblast growth factor binding protein 1)
- MED8 (mediator complex subunit 8)
- TANK (TRAF family member associated NFKB activator)
- FDXR (ferredoxin reductase)
- CYP1A1 (cytochrome P450 family 1 subfamily A member 1)
- STMN2 (stathmin 2)
- PCMTD2 (protein-L-isoaspartate (D-aspartate) O-methyltransferase domain containing 2)
- GDF15 (growth differentiation factor 15)
- SLC16A6 (solute carrier family 16 member 6)
- PDCD5 (programmed cell death 5)
- IKBKG (inhibitor of nuclear factor kappa B kinase regulatory subunit gamma)
- PPP3R1 (protein phosphatase 3 regulatory subunit B, alpha)
- RCN1 (reticulocalbin 1)
- CDKN1B (cyclin dependent kinase inhibitor 1B)
- F13A1 (coagulation factor XIII A chain)
- PPP1R2 (protein phosphatase 1 regulatory inhibitor subunit 2)
- PSME1 (proteasome activator subunit 1)
- S100A4 (S100 calcium binding protein A4)
- ZNF503 (zinc finger protein 503)
- PPP1R2B (PPP1R2 family member B)
- HPCAL1 (hippocalcin like 1)
- F5 (coagulation factor V)
- PSAP (prosaposin)
- CLTB (clathrin light chain B)
- CCS (copper chaperone for superoxide dismutase)
- SOD1 (superoxide dismutase 1)
- UBAP1 (ubiquitin associated protein 1)
- CNPY2 (canopy FGF signaling regulator 2)
- PHLDA3 (pleckstrin homology like domain family A member 3)
- JPT1 (Jupiter microtubule associated homolog 1)
- NDUFV2 (NADH:ubiquinone oxidoreductase core subunit V2)
- PAFAH1B2 (platelet activating factor acetylhydrolase 1b catalytic subunit 2)
- IRGQ (immunity related GTPase Q)
- RNASET2 (ribonuclease T2)
- AKT1S1 (AKT1 substrate 1)
- OASL (2'-5'-oligoadenylate synthetase like)
- DDB2 (damage specific DNA binding protein 2)
- SF3B4 (splicing factor 3b subunit 4)
- TAGLN2 (transgelin 2)
- NDUFS6 (NADH:ubiquinone oxidoreductase subunit S6)
- CDC26 (cell division cycle 26)
- FAS (Fas cell surface death receptor)
- STMN1 (stathmin 1)
- SOD2 (superoxide dismutase 2)
- LZIC (leucine zipper and CTNNBIP1 domain containing)
- PPP1R14B (protein phosphatase 1 regulatory inhibitor subunit 14B)
- PHPT1 (phosphohistidine phosphatase 1)
- NR3C1 (nuclear receptor subfamily 3 group C member 1)
- MSRB2 (methionine sulfoxide reductase B2)
- ACY1 (aminoacylase 1)
- PDLIM3 (PDZ and LIM domain 3)
- FTL (ferritin light chain)
- CD2BP2 (CD2 cytoplasmic tail binding protein 2)
- SYTL1 (synaptotagmin like 1)
- ATP5PD (ATP synthase peripheral stalk subunit d)
- COQ8A (coenzyme Q8A)
- BLOC1S3 (biogenesis of lysosomal organelles complex 1 subunit 3)
- TYMP (thymidine phosphorylase)
- COA6 (cytochrome c oxidase assembly factor 6)
- AAMDC (adipogenesis associated Mth938 domain containing)
- ATXN3 (ataxin 3)
- UROS (uroporphyrinogen III synthase)
- DDAH2 (DDAH family member 2, ADMA-independent)
- UBXN7 (UBX domain protein 7)
- RBL2 (RB transcriptional corepressor like 2)
- SEMA3C (semaphorin 3C)
- HPCAL4 (hippocalcin like 4)
- H1-10 (H1.10 linker histone)
- UBQLN2 (ubiquilin 2)
- PDRG1 (p53 and DNA damage regulated 1)
- GTSF1 (gametocyte specific factor 1)
- MCRIP1 (MAPK regulated corepressor interacting protein 1)
- VSNL1 (visinin like 1)
- MT1X (metallothionein 1X)
- PTMS (parathymosin)
- MRPL12 (mitochondrial ribosomal protein L12)
- H2AZ1 (H2A.Z variant histone 1)
- RRM2B (ribonucleotide reductase regulatory TP53 inducible subunit M2B)
- FUCA1 (alpha-L-fucosidase 1)
- GRN (granulin precursor)
- STAM (signal transducing adaptor molecule)
- ATOX1 (antioxidant 1 copper chaperone)
- NAA38 (N-alpha-acetyltransferase 38, NatC auxiliary subunit)
- OPTN (optineurin)

Low expression (99):
- PCLAF (PCNA clamp associated factor)
- CLSPN (claspin)
- RRM2 (ribonucleotide reductase regulatory subunit M2)
- CDC6 (cell division cycle 6)
- DONSON (DNA replication fork stabilization factor DONSON)
- EXO1 (exonuclease 1)
- CDC20 (cell division cycle 20)
- DIAPH3 (diaphanous related formin 3)
- NET1 (neuroepithelial cell transforming 1)
- TK1 (thymidine kinase 1)
- CCNB1 (cyclin B1)
- FBXO5 (F-box protein 5)
- TYRO3 (TYRO3 protein tyrosine kinase)
- CCNB2 (cyclin B2)
- GMNN (geminin DNA replication inhibitor)
- TPX2 (TPX2 microtubule nucleation factor)
- SGO1 (shugoshin 1)
- KIF18B (kinesin family member 18B)
- CDCA5 (cell division cycle associated 5)
- TMEM200A (transmembrane protein 200A)
- MYBL2 (MYB proto-oncogene like 2)
- SYTL3 (synaptotagmin like 3)
- KIF22 (kinesin family member 22)
- CCNA2 (cyclin A2)
- F3 (coagulation factor III, tissue factor)
- BUB1 (BUB1 mitotic checkpoint serine/threonine kinase)
- KIF11 (kinesin family member 11)
- ARHGAP11A (Rho GTPase activating protein 11A)
- BCAR3 (BCAR3 adaptor protein, NSP family member)
- ANLN (anillin, actin binding protein)
- PSRC1 (proline and serine rich coiled-coil 1)
- EGR1 (early growth response 1)
- FOSL1 (FOS like 1, AP-1 transcription factor subunit)
- PLK1 (polo like kinase 1)
- SASS6 (SAS-6 centriolar assembly protein)
- GTSE1 (G2 and S-phase expressed 1)
- WDR76 (WD repeat domain 76)
- BUB1B (BUB1 mitotic checkpoint serine/threonine kinase B)
- MLPH (melanophilin)
- PRR11 (proline rich 11)
- ORC6 (origin recognition complex subunit 6)
- DEPDC1B (DEP domain containing 1B)
- GEM (GTP binding protein overexpressed in skeletal muscle)
- MCM10 (minichromosome maintenance 10 replication initiation factor)
- SLBP (stem-loop histone mRNA binding protein)
- KIF2C (kinesin family member 2C)
- NAGS (N-acetylglutamate synthase)
- RAD54B (RAD54 homolog B)
- PTTG1 (PTTG1 regulator of sister chromatid separation, securin)
- KIF18A (kinesin family member 18A)
- CDC7 (cell division cycle 7)
- USP37 (ubiquitin specific peptidase 37)
- ZNF367 (zinc finger protein 367)
- CPAP (centrosome assembly and centriole elongation protein)
- ESCO2 (establishment of sister chromatid cohesion N-acetyltransferase 2)
- DNA2 (DNA replication helicase/nuclease 2)
- BAHD1 (bromo adjacent homology domain containing 1)
- TNFRSF12A (TNF receptor superfamily member 12A)
- ZNF584 (zinc finger protein 584)
- CKAP2 (cytoskeleton associated protein 2)
- AURKA (aurora kinase A)
- TSPAN3 (tetraspanin 3)
- KNSTRN (kinetochore localized astrin (SPAG5) binding protein)
- CCNE2 (cyclin E2)
- AURKB (aurora kinase B)
- PRC1 (protein regulator of cytokinesis 1)
- CKAP2L (cytoskeleton associated protein 2L)
- ASPM (assembly factor for spindle microtubules)
- CHEK1 (checkpoint kinase 1)
- MCPH1 (microcephalin 1)
- CEP55 (centrosomal protein 55)
- UBE2T (ubiquitin conjugating enzyme E2 T)
- AMD1 (adenosylmethionine decarboxylase 1)
- CPA4 (carboxypeptidase A4)
- CENPF (centromere protein F)
- SKA2 (spindle and kinetochore associated complex subunit 2)
- NRP1 (neuropilin 1)
- DTL (denticleless E3 ubiquitin protein ligase adapter)
- TOP2A (DNA topoisomerase II alpha)
- TROAP (trophinin associated protein)
- INCENP (inner centromere protein)
- TMEM106C (transmembrane protein 106C)
- RAD51AP1 (RAD51 associated protein 1)
- SACK1D (scaffolding CK1 anchoring protein D)
- SHCBP1 (SHC binding and spindle associated 1)
- ATAD2 (ATPase family AAA domain containing 2)
- HMMR (hyaluronan mediated motility receptor)
- SMTN (smoothelin)
- FICD (FIC domain protein adenylyltransferase)
- RAD51 (RAD51 recombinase)
- UBE2S (ubiquitin conjugating enzyme E2 S)
- BLM (BLM RecQ like helicase)
- LDLR (low density lipoprotein receptor)
- ECT2 (epithelial cell transforming 2)
- CDKN3 (cyclin dependent kinase inhibitor 3)
- TTK (TTK protein kinase)
- FOXM1 (forkhead box M1)
- KIFC1 (kinesin family member C1)
- RGS3 (regulator of G protein signaling 3)
